Organism: Homo sapiens
Source: Harmonizome dataset Tahoe Therapeutics Tahoe 100M Perturbation Atlas
Set type: drug perturbation
Association: gene-drug perturbation associations by differential expression of gene following drug perturbation
Measurement: gene expression by RNA-seq

Increased expression (100):
RACK1 EEF2 SMAD3 TPT1 MEF2A SLC5A3 HNRNPA2B1 KRT6A PLEC TPM3 KTN1 FLNA INTS6 RPS8 RPL37 SF3B2 RPS12 RPS4X ANO6 HSPA8 RPL11 RPL30 DHRS3 RPLP1 KIAA1217
ST3GAL6 PDE4D YBX1 RPL26 ARHGAP21 DNAJA1 RPL3 RPL23 LMNA SEPTIN9 GBE1 SPINK5 KIAA1671 MYH9 NRIP1 VCL CD59 HSP90AA1 PRELID2 HMGA2 PALM2AKAP2 EEF1A1 RPL37A RALY FTH1
RPL7 HSP90AB1 CAPN2 KLF7 ZNF292 ARRDC3 HIVEP2 KLF5 FNDC3B BZW1 SET HSPH1 RPS6 RPL39 BARX2 LOC112694756 RPS15A SIK3 NHS EHBP1L1 KCNK1 KDM4C ANGPTL4 GSN B2M
LHFPL6 RAI14 EIF4G2 RPS2 HSPD1 EXT1 OSMR ACTN1 BACE2 LRP1B BRIP1 CREBBP PPP1R15A HIVEP1 SEMA4B TMSB4X SPATS2L RPS24 EIF2AK2 SENP5 PMP22 ATG7 SFPQ RPL4 COL17A1

Decreased expression (100):
- FLNB (filamin B)
- TIMP3 (TIMP metallopeptidase inhibitor 3)
- SULF1 (sulfatase 1)
- CD55 (CD55 molecule (Cromer blood group))
- IGF2 (insulin like growth factor 2)
- PHLDB2 (pleckstrin homology like domain family B member 2)
- GAPDH (glyceraldehyde-3-phosphate dehydrogenase)
- TMSB10 (thymosin beta 10)
- ITGA6 (integrin subunit alpha 6)
- PGK1 (phosphoglycerate kinase 1)
- MBNL1 (muscleblind like splicing regulator 1)
- APLP2 (amyloid beta precursor like protein 2)
- DPYD (dihydropyrimidine dehydrogenase)
- CLU (clusterin)
- DDX60L (DExD/H-box 60 like)
- WASF2 (WASP family member 2)
- MYO10 (myosin X)
- BCL2L1 (BCL2 like 1)
- IL1RAPL1 (interleukin 1 receptor accessory protein like 1)
- FN1 (fibronectin 1)
- ZEB1 (zinc finger E-box binding homeobox 1)
- ITGBL1 (integrin subunit beta like 1)
- FUT8 (fucosyltransferase 8)
- ZC3HAV1 (zinc finger CCCH-type containing, antiviral 1)
- EMP1 (epithelial membrane protein 1)
- SEC31A (SEC31 homolog A, COPII component)
- PTMA (prothymosin alpha)
- HSP90B1 (heat shock protein 90 beta family member 1)
- YWHAZ (tyrosine 3-monooxygenase/tryptophan 5-monooxygenase activation protein zeta)
- RTN4 (reticulon 4)
- DLG1 (discs large MAGUK scaffold protein 1)
- MT2A (metallothionein 2A)
- LDHA (lactate dehydrogenase A)
- TXNIP (thioredoxin interacting protein)
- NAMPT (nicotinamide phosphoribosyltransferase)
- EZR (ezrin)
- ADAMTS6 (ADAM metallopeptidase with thrombospondin type 1 motif 6)
- NEK7 (NIMA related kinase 7)
- IBTK (inhibitor of Bruton tyrosine kinase)
- ACTN4 (actinin alpha 4)
- S100A11 (S100 calcium binding protein A11)
- ARL6IP1 (ARL6 interacting reticulophagy regulator 1)
- TMEM165 (transmembrane protein 165)
- DKK1 (dickkopf Wnt signaling pathway inhibitor 1)
- MORF4L2 (mortality factor 4 like 2)
- SQLE (squalene epoxidase)
- TXNRD1 (thioredoxin reductase 1)
- CYB5R3 (cytochrome b5 reductase 3)
- ANKIB1 (ankyrin repeat and IBR domain containing 1)
- ARF4 (ARF GTPase 4)
- PODXL (podocalyxin like)
- PTPN13 (protein tyrosine phosphatase non-receptor type 13)
- ZFP36L1 (ZFP36 like 1 zinc finger CCCH-type)
- COPB1 (coat protein complex I subunit beta 1)
- TAGLN2 (transgelin 2)
- ZCCHC7 (zinc finger CCHC-type containing 7)
- OXR1 (oxidation resistance 1)
- ITGA2 (integrin subunit alpha 2)
- DOCK5 (dedicator of cytokinesis 5)
- FOXO1 (forkhead box O1)
- GLG1 (golgi glycoprotein 1)
- SH3BGRL3 (SH3 domain binding glutamate rich protein like 3)
- C4BPB (complement component 4 binding protein beta)
- HSPA5 (heat shock protein family A (Hsp70) member 5)
- ITSN1 (intersectin 1)
- CDC42BPA (CDC42 binding protein kinase alpha)
- MLLT10 (MLLT10 histone lysine methyltransferase DOT1L cofactor)
- MAP4K4 (mitogen-activated protein kinase kinase kinase kinase 4)
- SRPK2 (SRSF protein kinase 2)
- P4HB (prolyl 4-hydroxylase subunit beta)
- ZMYND8 (zinc finger MYND-type containing 8)
- RUNX1 (RUNX family transcription factor 1)
- EVI5 (ecotropic viral integration site 5)
- TMEM263 (transmembrane protein 263)
- SERPINE1 (serpin family E member 1)
- DGKH (diacylglycerol kinase eta)
- SRGAP1 (SLIT-ROBO Rho GTPase activating protein 1)
- PDIA3 (protein disulfide isomerase family A member 3)
- CAP1 (cyclase associated actin cytoskeleton regulatory protein 1)
- PARP4 (poly(ADP-ribose) polymerase family member 4)
- MAML2 (mastermind like transcriptional coactivator 2)
- CAPRIN2 (caprin family member 2)
- SERINC3 (serine incorporator 3)
- LMAN1 (lectin, mannose binding 1)
- ASPH (aspartate beta-hydroxylase)
- ENO1 (enolase 1)
- SEC23A (SEC23 homolog A, COPII component)
- TTC3 (tetratricopeptide repeat domain 3)
- RBM39 (RNA binding motif protein 39)
- LAMC1 (laminin subunit gamma 1)
- WSB1 (WD repeat and SOCS box containing 1)
- KDM5B (lysine demethylase 5B)
- ITGB1 (integrin subunit beta 1)
- CALU (calumenin)
- GRB10 (growth factor receptor bound protein 10)
- TRAM1 (translocation associated membrane protein 1)
- SLC25A37 (solute carrier family 25 member 37)
- SLC38A2 (solute carrier family 38 member 2)
- RPS6KC1 (ribosomal protein S6 kinase C1)
- P4HA1 (prolyl 4-hydroxylase subunit alpha 1)

Set: Levobupivacaine (hydrochloride)_Hs 766T
Levobupivacaine (hydrochloride) perturbation in Hs 766T cell line (Tahoe Therapeutics)
